Melphalan
Homo sapiens, Enrichr library LINCS L1000 Chem Pert Consensus Sigs

Set type: genes differentially expressed after treatment with a drug or compound
Resource: https://maayanlab.cloud/sigcom-lincs/#/Download

Up-regulated or higher (248):
ABAT, ABHD4, ADO, ADRB2, AEN, AK1, AKR1C3, ALDH1A3, ALDH2, APOC1, ARHGEF3, ATP6V0E1, ATP6V1D, B3GNT2, B4GALT5, BST2, BTG2, CAPG, CASP10, CCL19, CCL20, CCL5, CCN2, CCND2, CCR2,
CD52, CDH1, CDH3, CDKN1A, CEACAM5, CETN2, CFB, CHMP4A, CKB, CKS2, CLDN3, CLDN4, CLEC2B, CMTM6, CRABP2, CRYAB, CTSE, CTSS, CTSZ, CXADR, CXCL10, CXCL11, CXCL13, CXCL14, CYBA,
CYTL1, DACH1, DAD1, DCK, DDB2, DDX60, DEGS1, DES, DSG3, DSP, DUOX2, DUSP14, ECM1, EFNA1, EIF1AY, EIF4A3, EMP1, EPHA2, EPS8L2, ESR1, FABP4, FAS, FBLN5, FDXR, FHL1,
FHL2, FILIP1L, FIS1, GASK1B, GATA6, GDE1, GIMAP4, GIMAP6, GNAS, GPER1, GPRC5A, GPX1, GPX3, GRN, GSAP, GSN, GZMA, HBEGF, HLA-B, HLA-C, HLA-F, HS3ST1, HSD17B12, ID1, IFI16,
IFI27, IFI44, IFI44L, IFIH1, IFIT1, IFIT2, IFIT3, IFITM3, IFRD2, IGFBP6, IL13RA2, IL18, IL32, IRF7, IRF8, IRF9, ISG15, ISG20, JPT1, KCTD12, KLF10, KRT18, LAMP3, LAP3, LAPTM5,
LAT2, LGALS1, LGALS4, LIG1, LIPG, LTA4H, LTB, LXN, LY96, LYN, LYPD1, MAFB, MAFF, MALL, MCL1, METRN, MGAT2, MGP, MLH1, MOXD1, MRPL17, MS4A6A, MSLN, MSRB2, MX1,
MX2, MXRA7, MYO5C, MYO6, NAT1, NEU1, NPC2, NXN, OAS1, OAS2, OASL, ORMDL2, OXA1L, P4HTM, PBX3, PCLAF, PDCD4, PDZK1IP1, PFKM, PLAC8, PLEK2, PLEKHB2, PMAIP1, POLR2L, PPM1D,
PSMB8, PTGS2, PTS, PYCARD, QPCT, RAB5IF, RABGGTA, RARRES2, RBM3, RBM34, RBM47, RBX1, RFC2, RFX5, RGS2, RIOK3, RIPOR2, RNPEP, RPS27L, RPS5, RSAD2, RTP4, SAMD9, SCG5, SEL1L3,
SERPINF1, SESN1, SFRP4, SLC20A1, SLFN12, SNRNP25, SOWAHC, SOX4, SS18L2, SSR4, STAP2, STARD7, STAT1, STK10, STK17A, TAF10, TAP1, TBC1D9, TICAM1, TLR4, TM4SF1, TMEM126B, TNFAIP3, TNFAIP8, TNFRSF10B,
TNFSF10, TP53I3, TPD52, TRAPPC4, TRIAP1, TRIM14, TRIM22, TRIM38, TSG101, TSPAN1, TSPAN13, TSPYL1, TTC39A, TUBB6, TXNDC9, UBE2D1, UBE2NL, VAMP8, WEE1, XK, ZMAT3, ZNF185, ZNF544

Down-regulated or lower (247):
A2M, ABCC5, ABCG1, ACTN4, ADAM9, ADAMTS5, ADCY1, AGTR1, ALCAM, ALDOB, ALPL, ANO1, AP3S1, APOB, APOD, ARG1, ARHGEF7, ARID1A, ATP2B2, AUTS2, BPI, CADM1, CALML5, CAMK2N1, CAMP,
CANX, CAV1, CAV2, CCN3, CDKN2A, CEACAM8, CEBPB, CENPB, CHD1, CHN1, CHN2, CHST1, CLC, CLDN10, CLDN8, CLEC5A, CNOT3, CNTN1, COL15A1, COL18A1, COL6A2, COXFA4L2, CP, CREB3L2, CRISP3,
CSRP2, CST1, CUEDC1, CXCL12, CXCL5, CYP4F3, DAAM1, DAAM2, DCLK1, DCT, DDAH1, DDX10, DDX42, DEFA4, DKK1, DLC1, DLX5, DMTF1, DNAJA3, DOCK9, DST, ECT2, EDNRA, EFEMP1, EIF4EBP1,
EIF5A, ELANE, ELF5, ENO1, ENPEP, ENPP2, EPHA4, EPHX1, EPS8, EREG, F13A1, FADS1, FASN, FBXO11, FERMT2, FGG, FOS, FOXD1, FTO, FUBP1, GAB2, GALNT2, GATM, GK, GNB1,
GPM6B, GPR37, GRB14, GRB7, GREB1, GREM1, GULP1, HAL, HDGFL3, HILPDA, HOMER3, HSD11B2, IFRD1, IGF2BP3, IGFBP1, IGFBP5, IKZF1, IL17RB, INHBB, INSIG1, INSR, IPO13, IVNS1ABP, KAZN, KLHL24,
KMO, KRT23, LDB2, LGR5, LOXL2, LPAR1, LPP, LTBP1, LTF, MAP1A, MCAM, MCCC1, MEIS2, MFAP3L, MGAM, MGLL, MID1, MLPH, MMP12, MMP9, MS4A3, MT1F, MTA1, MTTP, MTUS1,
MUC5B, MYO1D, NCALD, NES, NETO2, NOTCH3, NPIPA1, NPTXR, NRCAM, NRP1, NT5E, NTRK2, NTS, OLFML2B, OPHN1, OPN3, ORM1, OXCT1, PAH, PCOLCE2, PDE2A, PDGFRB, PDP1, PID1, PIK3R1,
PLCB1, PLK1, PLOD2, PLPP3, PLPPR4, PLXNA1, PLXND1, PMP22, PRAME, PRG2, PRKCH, PRODH, PSMD2, QPRT, RAP2A, RAPGEF5, RCAN1, RGS3, RNF167, RNF24, RPS6KA2, RRAGD, RRS1, S100A12, S100P,
SCD, SCGB1D2, SCGB2A1, SCGB2A2, SEC14L1, SEC62, SERINC5, SLC12A2, SLC19A2, SLC23A2, SLC25A13, SLC26A2, SLC39A14, SMARCB1, SMURF2, SNAI2, SNAP25, SORL1, SPTSSA, STAR, STX1A, SUPT3H, SYT1, TARP, TBL1X,
TBX2, TCEA1, TFAP2C, TFPI, TFRC, TIMM9, TMEM158, TMEM63A, TNC, TOX3, TPBG, TPM4, TRIB2, TTC3, TYRP1, UGT2B4, VEGFA, WNT5A, WSB1, YWHAE, ZNF395, ZYX
